Sdc1 Blast Crisis Bccml GSE159148 1
Mus musculus, Enrichr library RNAseq Automatic GEO Signatures Mouse

Study: GSE159148
Set type: genes differentially expressed between conditions of a GEO RNA-seq study

Up-regulated or higher (250):
2410002F23Rik 9430015G10Rik Abca7 Abi3 AC149090.1 Acin1 Adamts10 Adamts20 Adgrg6 Adgrl1 Adgrl2 Akap9 Aldh1a2 Alg8 Alms1 Ankle1 Ankrd10 Ankrd11 Ankrd16 Ankrd26 Apoa1 Apoe Arglu1 Arhgap33 Arid1a
Atad2 Atp1b2 Rad54l Atxn2l B4galt4 Bard1 Baz1b BC037034 Bcl7a Bod1l Cbfa2t3 Cbx1 Cbx2 Cbx6 Cchcr1 Ccnl1 Ccnl2 Ccnt2 Cdc42bpa Cdc7 Cdk11b Cdk16 Cenpe Cenpf Chd3
Clk2 Cntrl Cspp1 Dalrd3 Ddx11 Ddx17 Ddx3y Dennd6b Cit Dot1l Dst Dtx3 Dvl1 Dynlt1c Ece1 Ehd3 Eif2s3y Eif4a2 Eif4g3 Emsy Epb41l4b Ephx2 Erdr1x Erg Esrrb
Fam193b Fgf3 Fkbp9 Foxc1 Fyn Gdi1 Gga3 Gigyf1 Glb1l Gm7993 Gm8355 Gm9821 Golga1 Golga4 Gon4l Gramd1a Gripap1 Grk3 H2-Q7 Hdac7 Hdgfl2 Hirip3 Hjurp Hmga2 Hnrnph1
Hnrnph3 Hoxa5 Hoxb6 Hoxb8 Hsph1 Icam2 Il27ra Ints6l Ivns1abp Kazn Kdm5d Kif15 Kmt2a Kmt2d Kntc1 Lama5 Ldb1 Leng8 Lif Lman2l Lrrc45 Mab21l2 Macf1 Mapk8ip3 Mbd6
Mcm10 Mdc1 Mdm4 Mdn1 Meis1 Metap1d Mettl17 Mfsd2b Mink1 Mki67 Mns1 Mprip Mycn Myh10 Ndor1 Neurl4 Nfya Nisch Nktr Nnt Nop56 Ogt Pabpc4 Pakap Pbx1
Pcnt Pfas Pgap4 Pidd1 Pif1 Plcb3 Plekha5 Plxna3 Plxnc1 Pnisr Pnn Podxl Pold3 Polq Ppic Ppid Prpf40b Prrc2c Ptprs Ptprz1 Pwwp3a Rabggtb Rad52 Rai1 Rai14
Ralgps2 Rbm5 Recql4 Reep2 Rexo5 Rrbp1 Rsrp1 Rtel1 Ryk Safb2 Samd1 Scarf1 Scd2 Septin11 Sfi1 Shank3 Slc14a1 Slc25a22 Slc2a4rg-ps Slfn9 Smg7 Snapc4 Snhg16 Sox4 Spen
Spice1 Srek1 Srpk1 Srrm2 Srrt Srsf5 Stk16 Sugp2 Supt20 Szt2 Taf15 Tagap1 Tcf20 Tet3 Tie1 Tnrc6a Trgc2 Trgc4 Trib2 Trim39 Tspan8 Tspoap1 Ttll4 Uaca Uap1
Uba7 Ubap2 Uhrf1 Uhrf2 Upf1 Usp48 Uty Vat1l Vwf Wdfy1 Wdfy3 Wdr90 Xrcc1 Yeats2 Ylpm1 Zc3h11a Zc3h7a Zcchc3 Zfc3h1 Zfp101 Zfp629 Zfp692 Zfp704 Zgrf1 Zscan26

Down-regulated or lower (250):
Ehhadh, Lbp, Furin, Anxa1, Dmkn, C3, Cd52, Atp1a3, Ccl6, Cd68, Rhag, Clec10a, Clec5a, Dusp1, Lcn2, Cybb, Slc6a6, Ctsl, Ltb4r1, Lrg1, Fbp1, Adgre1, Cirbp, Eci2, Ano10, Csf2rb2,
Dgat2, Kank3, Glul, Sirpa, Il18rap, Sapcd1, Chil3, Emb, Ca5b, Hp, Ccl9, Prnp, Cd177, Mpp1, Ubl3, Gask1b, Ifitm6, S100a9, Ngp, Pstpip2, Plin2, Hba-a1, Limd2, Tcf23, Tlr13,
Pik3cg, Gpnmb, F13a1, Ccr2, P2rx7, Lilrb4a, Anxa11, Lgals7, Erln, Grina, Retnla, Ms4a2, Pira2, Cep85, Lipg, Mmp8, Ear2, Acsbg1, Vcan, GM14548, Slfn2, Abcd2, Arrb2, Aldh3b1, Stfa2,
L1cam, Slc28a2, Rec8, Lyz2, RP24-560O24.2, Pdcd1, Cxcr2, Vsir, Cgnl1, Cdkn2b, S100a6, Ckap4, Cstdc4, Sgk1, Arhgdib, Ca1, Erv3, Fth1, Tlr2, Sat1, Csf2rb, Sqor, Dhrs7, Trem1, Stfa2l1,
Padi2, Chd9, Fabp5, Ear6, Cd24a, Ceacam1, Crispld2, Ltf, Btg1, Glipr2, Fech, Gpx3, Ddit4, Prg2, Pglyrp1, Mcemp1, Ankrd48, Gapt, Nucb2, Perp, Mxd1, Tusc3, Miga1, Matn3, Pirb,
Adam8, Arsb, Serpinb1a, Ly6c2, Ctla2a, Cldn13, Hck, Cplx2, Cyp11a1, Pygl, Capg, Ank, Slpi, Sytl3, Ncf1, Ctla2b, Hopx, Klhl4, Rnf144a, C5ar1, Cd300a, Fcgr2b, Havcr2, Fcgr3, Gda,
Degs1, Tns1, Cdh1, Chst15, Anxa2, Nfkbia, Itm2c, Gsr, Slc27a4, Lpxn, Tgfbi, Tmem154, Pram1, Pi16, Sell, P2ry14, Clec4a2, Serpina3f, Grn, Mgst1, Gab2, Fkbp5, Serpina3g, Trpv2, Prss34,
Cd33, Ccn3, Olfml2b, Slc41a3, Ms4a3, Ctse, Napsa, Mcpt8, Jaml, Ppt1, Rnase6, Coxfa4l3, Tcn2, Mpeg1, Ccr1, Slc7a8, Slc4a1, Itgam, Cd300lf, Rps7, Cyp4f18, Cpa3, Mmp9, Cfp, Itgb3,
Sort1, Nlrp6, Tph1, Txnip, Tarm1, Acsl1, Il1rn, Sla, Tnfrsf8, Abhd5, Abca13, Retnlg, Slfn1, Il10ra, Cytip, Thbs1, Trnp1, Fcgr4, Lyn, Clec12a, Igsf6, Tsc22d3, Wfdc21, Il1r2, F10,
Hdc, Hk3, Fpr2, Asprv1, Lgals3, Wfdc17, Id2, Qsox1, Klf13, S100a8, Fam178b, Sorl1, Pla2g4c, Atp8b4, Alas2, Alox5ap, Lilra6, Il4ra, Gstm1, Fcer1g, Akr1c18, Tyrobp, Acp5, AIM1
